Organism: Homo sapiens
Source: Enrichr library LINCS L1000 Chem Pert
Set type: genes differentially expressed after treatment with a drug or compound
Resource: https://clue.io/

Up-regulated or higher (13):
ABCA2, CACYBP, CD40, CDC5L, CEACAM5, COMT, DIAPH1, DYNC2LI1, GPD2, NOTCH1, STAT3, STX1A, TMEM267

Down-regulated or lower (11):
- AP3S2 (adaptor related protein complex 3 subunit sigma 2)
- ASB1 (ankyrin repeat and SOCS box containing 1)
- ATP5MJ (ATP synthase membrane subunit j)
- CNIH1 (cornichon family member 1)
- ENOPH1 (enolase-phosphatase 1)
- FAM149B1 (family with sequence similarity 149 member B1)
- FGA (fibrinogen alpha chain)
- HROB (homologous recombination factor with OB-fold)
- LSR (lipolysis stimulated lipoprotein receptor)
- NENF (neudesin neurotrophic factor)
- RPN1 (ribophorin I)

Gene list: CPC006 A375 6H-BRD-K60219430-10.0
